Gene list: CPC006 DV90 6H-quinacrine dihydrochloride dihydrate-10.0
Species: Homo sapiens
Database: Enrichr library LINCS L1000 Chem Pert
Set type: genes differentially expressed after treatment with a drug or compound
Resource: https://clue.io/

Up-regulated or higher (66):
HUS1, GPER1, ANK2, C2orf72, ATAD2, INF2, CLEC4A, PTPRJ, HADHA, APOE, IL15, ATN1, CCHCR1, ITIH4, IKBKE, LEPR, APRT, ABCB6, ABCD3, PTPN21, TNFRSF11B, AP1S2, ABI2, ANKMY1, CACTIN,
ITGA4, AMDHD2, GP9, MOG, EN1, PPP1R14D, NISCH, ADAMTS7, ACTG1, IKBKB, CD80, PKP3, PCM1, ATP11B, AQP4, TALDO1, CDC45, CCT8L2, CALCRL, AAK1, PSMB10, IPO9, JPT2, PGGT1B, DDB2,
CCR2, ACSL5, KIF5C, BCKDK, PIGH, ARHGAP33, TANC2, GNAT1, LMX1B, KCNK5, BAZ2A, MEAK7, ASGR1, P2RY13, TCP10L3, RELB

Down-regulated or lower (80):
CIZ1, SLC30A10, TIPARP, RPL31, ALDH3B1, ARID1A, SRGN, SRPK3, EP300, ZMYM2, CHD3, ARL6IP4, SOD2, PLSCR2, SLC38A7, GLO1, SLC22A1, GH1, NQO2, POLR3F, CPSF7, SPPL2B, NPEPL1, SNAPC3, CACNA1I,
SLC38A6, PXN, SOX11, EPRS1, ANKRD12, IFNA2, KNOP1, CASKIN2, SLC3A2, ITM2B, PRX, RGS5, PLXNA1, ITGA8, CUL9, ALMS1, HERC6, SPINK2, RHOV, ABHD2, NGRN, LCOR, POLR2J, SIKE1, PODNL1,
OR1D2, SSTR3, RNASEH2A, RFX1, PLXDC1, ELK4, NCAPD2, AICDA, REEP4, CLTA, SMNDC1, RIMS2, PLSCR4, RPA1, PLXNB1, RFPL2, DSP, CDH3, CD81, CLN3, RPL18, EDA2R, S100A4, PODXL, SERPINB13,
SRC, RREB1, PKLR, SQLE, SLC29A1
